Organism: Homo sapiens
Source: Enrichr library LINCS L1000 Chem Pert
Set type: genes differentially expressed after treatment with a drug or compound
Resource: https://clue.io/

Up-regulated or higher (72):
CCHCR1, ZKSCAN5, GSAP, MVB12B, ATG9A, RPL18, ZSWIM1, HIC2, KCNK5, MTMR1, LHX2, PPP1R14B, CALY, ABHD6, OCEL1, CTAGE11P, CLCNKB, BMP3, DNAJB2, BBS4, BRD3OS, NUDT21, AMZ2, ADAM17, NPR2,
NRF1, RREB1, KERA, MCM3, CYP51A1, LCK, NR2E3, LSM14A, CACNB2, PRC1, H2BC8, ARPC2, COMMD8, DTNB, COLGALT2, PIP4K2A, HADHA, BICD2, TM4SF1, GYG2, WSB2, PIP, ABHD2, CDC45, ESR1,
ANKRA2, REEP4, PVR, TBX10, RPA1, NALF2, ARHGAP19, CHN1, CREB3L1, GAPDH, ENDOU, PDE4DIP, KRT19P2, LOC100507009, CPOX, HNRNPH2, NPEPL1, AHCYL2, CEP135, CAD, DNAI2, CCR1

Down-regulated or lower (50):
- ADAM18 (ADAM metallopeptidase domain 18)
- ADM (adrenomedullin)
- ANGEL2 (angel homolog 2)
- ARHGAP25 (Rho GTPase activating protein 25)
- ARID1A (AT-rich interaction domain 1A)
- ATP2B4 (ATPase plasma membrane Ca2+ transporting 4)
- ATXN2L (ataxin 2 like)
- BCL7A (BAF chromatin remodeling complex subunit BCL7A)
- C19orf53 (chromosome 19 open reading frame 53)
- C1orf54 (chromosome 1 open reading frame 54)
- CA14 (carbonic anhydrase 14)
- CALM1 (calmodulin 1)
- CAMKK2 (calcium/calmodulin dependent protein kinase kinase 2)
- CASP10 (caspase 10)
- CCL19 (C-C motif chemokine ligand 19)
- CD52 (CD52 molecule)
- CDKN1A (cyclin dependent kinase inhibitor 1A)
- CHCHD7 (coiled-coil-helix-coiled-coil-helix domain containing 7)
- CPNE6 (copine 6)
- CYP1A1 (cytochrome P450 family 1 subfamily A member 1)
- CYP2A7 (cytochrome P450 family 2 subfamily A member 7)
- CYP4B1 (cytochrome P450 family 4 subfamily B member 1)
- DHRS2 (dehydrogenase/reductase 2)
- DNAJC9 (DnaJ heat shock protein family (Hsp40) member C9)
- DOK4 (docking protein 4)
- EDA (ectodysplasin A)
- ERBB2 (erb-b2 receptor tyrosine kinase 2)
- FAH (fumarylacetoacetate hydrolase)
- FUT6 (fucosyltransferase 6)
- GLP2R (glucagon like peptide 2 receptor)
- GPATCH8 (G-patch domain containing 8)
- GRB10 (growth factor receptor bound protein 10)
- GZMK (granzyme K)
- HACD3 (3-hydroxyacyl-CoA dehydratase 3)
- HERC6 (HECT and RLD domain containing E3 ubiquitin protein ligase family member 6)
- HMGN2 (high mobility group nucleosomal binding domain 2)
- IDH2 (isocitrate dehydrogenase (NADP(+)) 2)
- IFNA2 (interferon alpha 2)
- KIAA0753 (KIAA0753)
- LPAR2 (lysophosphatidic acid receptor 2)
- MSH6 (mutS homolog 6)
- MYO1F (myosin IF)
- NFKB2 (nuclear factor kappa B subunit 2)
- PACSIN3 (protein kinase C and casein kinase substrate in neurons 3)
- PSMB10 (proteasome 20S subunit beta 10)
- RPS6KA1 (ribosomal protein S6 kinase A1)
- SKP1 (S-phase kinase associated protein 1)
- TJP1 (tight junction protein 1)
- TLE1 (TLE family member 1, transcriptional corepressor)
- TM9SF3 (transmembrane 9 superfamily member 3)

Gene list: CPC014 NPC 24H-BRD-K39944607-10.0
